Data Nsd2 Germinal Center GSE111755 1
Mus musculus, Enrichr library RNAseq Automatic GEO Signatures Mouse

Study: GSE111755
Set type: genes differentially expressed between conditions of a GEO RNA-seq study

Up-regulated or higher (250):
A630001G21Rik, Mtrnr2l7, Spint2, Papln, Clec2i, Calhm2, Kcnn4, Ppp1r15a, Slc7a5, Pitpnm1, Gimap8, Il2rb, Ptms, Dedd2, Qars1, Dlg5, Rgs13, Ncf1, Srsf11, Fscn1, Zhx2, Hspa1b, Hivep3, Lgmn, GM11168,
Crip1, Ncapg, Shisa5, Slc43a2, Zmiz1, Polr2a, Padi2, Igkv16-104, Nefh, Myo7a, Abca2, Ighm, Macf1, Akna, Prag1, Rtn4ip1, Prpf38b, Pik3c2b, Tmem123, Jag2, GM10719, Gm7609, Aif1l, Pip5k1c, Ighv1-80,
Nxph4, Hjurp, Tbc1d10c, Lgr4, Fam167a, Ppp1r9b, Rpl7a, Sfn, Arrdc3, Adcy7, Ogt, Zmiz2, Nr4a1, Eif4a2, Prkcz, Sbk1, Fam117a, Tbx21, Purb, Gpr55, Cd72, Ugdh, Fcer2a, Csf2rb, Rnf183,
Fgd2, Grap2, Mdm4, Cep170b, GM10722, Kdm6b, Arid3b, Scai, Plcb3, Rps3, Mbp, Eeig1, Golgb1, Snn, Pfkp, Gcat, Stac2, Rpl13a, Slfn2, Ms4a6c, Nopchap1, Il10ra, Rab11fip4, Crlf3, AC149090.1,
Itgb2, Ffar1, Sh3bp1, Man2b1, Syk, Mxd4, Dusp7, Pdia6, Sell, Rnf213, Hipk1, Hspa1a, Dnajc10, Hsph1, Ifnlr1, Igkv2-137, Adgre5, Ripk3, Il6ra, Rusc1, Vat1, Rps3a2, Slc38a1, Fasn, Canx,
Cbarp, Sorl1, Cxcr3, Ttyh3, Ddx17, Ldb1, Gimap6, Lgals1, Espn, Mknk2, Plec, Myh9, Celsr2, Ms4a4c, Tle3, Coro1c, GM10721, Gipc3, Nvl, Kctd17, Il9r, Rps19, Myadm, Eef2, Ighd,
Ethe1, Peg3, Runx3, Sh2b1, Trim7, Atp8b2, Vasp, Cib1, Dennd11, Ass1, Sema4b, Stk17b, Atp10d, Pde2a, Palm, Ddit4, Sema6b, Psap, Tor3a, Ctsd, GM10801, Wnk1, Fnbp4, Gimap4, Mlec,
Taf15, Nbeal2, Tgfbi, Furin, Eif5, Ptprj, Arhgap45, Slc66a2, Adgrl1, Ptpn22, Tmem245, Setd1b, Ccnl2, GM10800, Myo1g, Itgal, Traf1, Cd38, Rps18, Zbtb7b, Itgb4, Sema4d, Ppl, Sult4a1, Rpl13,
Nadk, Xrcc1, Ighv1-71, Tfrc, Nars1, Psen2, Ptprs, Plcg1, Nisch, Eef1g, Tcirg1, Cr2, Abhd8, Ftl1, Apoe, Ddx21, Pkp3, Pde4a, Ptprc, Meis3, Ephx1, Shfl, Gm10382, Pear1, Tnrc6b,
Hpse, Atp1a1, Matk, Septin9, Bcl11a, H1f0, Bcl9l, Rad23b, GM10717, Ddi2, GM10718, Csprs, Chd2, Jak3, Ercc6, Ckb, Marchf1, Abca7, Cad, Cabin1, Cdc42bpg, Gm10275, Gimap3, Unc119b, Apobec1

Down-regulated or lower (250):
Melk, Ucp2, Rprd1a, Serinc5, Tlk1, Mcm4, Actb, Cyfip1, Usp47, Lrrc8b, Tiparp, Pcna, Epb41, Atp6v1a, Arhgap21, Bbx, Erbin, Epb41l5, Crybg3, Ighg1, Prkd3, Ifit1bl1, Rabgap1l, Gsk3b, Mfsd6,
Rrm1, Pbx3, Selenop, Fam135a, Ighg2b, Cers6, Rfx3, Vopp1, Tmx4, Glul, Aco1, Abi2, Slc25a13, Phkb, Flnb, Casp3, Tuba1b, Lmo7, Zeb1, Sipa1l1, Ighg2c, Hmgn1, Rdx, Ttc3, Vps13a,
Micu2, Gspt1, Ripor2, Phlpp1, Itgb3bp, Adamts6, Otud7b, Tshz1, Lmo2, Chd7, Cpne3, Kif2a, Reep5, Tmem131l, Arhgap15, Dusp16, Rbm3, Phf3, Satb1, Rgcc, Gphn, Brca2, Mki67, Pip4k2a, AI314180,
Acap2, Reln, Slc25a12, Rtn3, Lrba, Glrx3, Ncoa6, Stmn1, Tmem165, Stau2, Atp10a, Lrp6, Card6, Hspa2, Cast, Vapa, Erc1, Tjp2, Epsti1, Pou2af1, Lamc1, Rcor3, Txndc5, Mllt3, Raph1,
H2ax, Sos2, Prkacb, H2az1, Hibadh, Abcd3, Itga4, Arb2a, Ccdc82, Akt3, Antxr2, Stard3nl, Krcc1, Itpr1, Cntln, Cdk5rap2, Acsl1, Golim4, Tfdp2, Tspan5, Myof, Flot2, Msh3, Kcnq5, Vim,
Psme4, Klf7, Diaph3, Arsb, Scmh1, Stk26, Nedd9, Cpm, Lmnb1, Ankib1, Akap11, Cd74, Ak3, Hmgn5, Rap1gds1, Tmem263, Raly, Oxct1, Psip1, Stim2, Ppia, Gnaq, Pgm2, Ugp2, Syne2,
Rnf130, Anxa2, Pkp4, Ppp3ca, Mast2, Ighe, Aff3, Cdk6, Hmg20a, Btg1, Cat, Ccni, Ccny, Rell1, Rnf38, Rsu1, Trib2, Qser1, Lipc, Csrp2, Hmgb2, Klhl14, Phf14, Sorbs2, Calm1,
Add1, Tlnrd1, Lig1, Hmgn2, Zdhhc2, Rbmxl1, Als2, Ppfibp1, Mbd4, Dock9, Ttc7b, Myb, Igkv14-111, Decr1, Nsd2, Man1a2, Inpp1, Kifap3, Map3k15, Dcbld1, Uri1, Egln1, Tubb5, Ptpn9, Zfp395,
Kpna3, Pja2, Tulp4, Diaph2, Pkn2, Alcam, Mcm7, Zfyve16, Dhfr, Pals1, Ncoa7, Oxr1, Stk3, Atp2b1, Filip1l, Tcf12, Hmgn3, Klhl5, Erdr1x, Lrrc8c, Ssh2, Sav1, Ccdc88a, Rps6ka3, Dicer1,
Optn, Anxa11, Etl4, Slc30a9, Pafah1b3, Zfand3, Tlr1, Prkca, Mapk1, Akap9, Tbc1d5, Fryl, Spred1, Efr3a, Akap12, Fndc3a, Trim44, Slc30a4, Pde3b, Atxn10, Sft2d2, Snx27, Atp11c, Pik3cg, Map3k5
